Organism: Homo sapiens
Source: Enrichr library HDSigDB Human 2021
Set type: gene signatures collected for Huntington's disease research
Resource: https://www.hdinhd.org/

Genes (1834):
TIPIN, CIP2A, TCAF2C, NOA1, DAGLB, EP400, EIF4G2, SLC22A16, LARP1B, MYCBP2, TSPO, XCL1, PTTG3P, RNASE4, RPS6KA5, NFIX, FXR1, STXBP2, CCDC24, CDC42EP4, NUSAP1, RNPEP, ELAPOR2, RNH1, BANK1,
SIPA1L2, CCNB1IP1, THEM6, TNK2, PGM1, PTMA, TRPM4, CDK5RAP2, SLC2A8, CCNA2, PTTG2, CD4, GBGT1, CHERP, TFB2M, MT2A, NUAK2, TMSB10, GGNBP2, ZNF800, EIF4G1, EZH2, SLC35A2, DDTL, LCN12,
DDRGK1, LOXL3, SLC35D4, FXYD6P3, ZMYND15, FKBP11, TSC22D3, H2AX, MRPL1, PSG7, NAP1L1, ABCG1, GBP1, NOD2, OSBPL10, LPAR6, MSR1, LGALS9C, NCF2, PLK1, ASB1, NAT8B, ARHGAP11A, VASH1, GBP3,
GAS7, CCND1, ST8SIA1, FUCA1, NADSYN1, ARSB, VDAC2, DAPK1, TSPYL6, VMA21, CCNE2, LMNA, RADX, RAB31, BRI3, CKAP4, RAPGEF6, ETFDH, GALT, TMEM9, LILRA3, SH2D2A, MGAT1, HINT1, IFI27,
MTX3, DDX27, HEXB, SNX8, ZNF641, PLXNA3, IFITM3, GFI1, PIM1, PDLIM7, PAQR4, TUBG2, ASNS, RAB2B, TSHZ2, TSPAN5, SLC7A8, ATG16L2, PRKCE, E2F7, GPBAR1, INSL3, FAAP20, ZMIZ1, PARVG,
LIN9, TAF4, GINS3, MARCHF7, IFI27L1, ZYX, GPR162, SELL, TOR1B, BMF, DOK4, CYSLTR1, FAM50A, SMAD6, SEMA4D, SCAMP2, FAM171A1, AKIRIN1, DERL1, EIF5A, PLAC8, VAC14, TRERF1, GTPBP4, CIT,
ERH, KDM3B, FAM107B, IL2RB, CCNF, SNAPC2, CCDC59, LZTR1, CHD8, INO80D, TBX4, ANXA11, YPEL5, RRP15, AP2S1, MYH9, GAB4, SELENOI, CLNS1A, PYCR1, UBA7, PHLPP1, HBD, DCUN1D5, PLOD1,
PNMA3, GMCL1, ODC1, EPG5, SGO1, H4C6, SFXN1, TMEM120A, ERGIC3, FPR2, CYP2S1, SMC3, ATP1A1, RNASEK, LDHA, DKC1, CCDC9B, LGMN, MPC2, CENPN, PCNP, MED4, GOLGA7, VAT1, SERPINF1,
ABTB1, SERPINB6, SIGIRR, NFKBIA, XCL2, CDC20, ACOT9, SLC27A1, TFEB, ZP3, MS4A7, GLIPR1, BCCIP, CTNNA1, MKI67, SIRPB1, BRICD5, TSR1, TCF25, TIMD4, RAB22A, PPP1CC, RGS12, ZNF24, POLR2C,
TNNI2, TSPYL1, SCNM1, IFITM2, RNASE6, SNX11, SORBS3, ADAMTSL4, ADAP2, MS4A6A, EBPL, CES4A, FBXO32, HERC1, ZNF346, ZBTB48, SIGLEC6, ERCC6L, STRN4, SLC35F2, RPRD2, CD44, UBE2C, ZFP37, NUPR1,
MRPS25, CSAD, MYO1F, ZMYM2, OCIAD2, CCDC71, ZNF513, CLIP2, SSRP1, FLNB, PSAP, SEPTIN6, RPP40, HELLS, PFKFB4, CDK1, FAM234A, PACS2, ATOX1, ASPSCR1, KCNJ5, SULT1A3, GNPDA1, SMC4, GPR132,
RPS6KA2, SRPK1, WIPI1, GIMAP7, ARAP2, EXPH5, CAMK1, MAST4, UQCRHL, POLR2B, YIPF3, SERPINF2, CDCA7, LYRM4, TOMM20, SYNE4, CD8A, BCL11A, CEP55, POLR1B, IL10, THAP12, EVI5L, LMO7, USP1,
TOP3B, CXCR4, CHAMP1, HSPA8, SRPX, TERF2, FKBP5, POLR2D, KBTBD11, CCL5, STMN3, MED27, KAT2A, GLMP, ASPM, IER5L, OIP5, ADAP1, IFI30, GM2A, DUSP12, DENND5B, PPP2R2B, ZXDB, ALDH5A1,
MSN, NCK2, HDAC1, MXRA7, BLVRA, DTL, SLC7A1, PDCD5, EIF5AL1, AGGF1, PTPRK, NCSTN, TPR, SIGLEC1, KCTD20, JAML, UBXN6, STRBP, NEK1, SRF, ADORA3, TCF3, TNFRSF10A, RASSF4, PDCD7,
TTYH3, SLC49A3, EIF3I, APOC1, HSPBAP1, TMEM219, RORA, GNB4, UGGT1, SFMBT2, TRMT1, S1PR4, MAL, H4C9, EPN1, TYK2, CWC25, PHYH, AK1, METTL16, KCNMA1, MARCHF2, TRPV4, ENTPD1, GABBR1,
MRPS33, LRRC25, CTSV, TTC19, MARS1, IMPDH1, DGCR6L, TIMM17B, GALR2, RPGRIP1, TAGLN, CACNA2D4, HTT, PLA2G4B, PAN3, WDR13, SLC39A14, RPL37A, H4C13, CEBPD, MYO9B, ZNF507, CD14, DNASE2, ADA,
ENO3, GYPC, PCF11, IQGAP2, OLFML2B, IFIT1B, SLC27A3, ICOS, CTSW, GNAQ, ASCC2, NDUFA5, FARP1, ARHGAP10, AHNAK, TTC23, FAH, PSG8, URI1, ARHGEF11, ROBO3, SLC26A11, MLKL, SYNE2, TATDN1,
CHAF1B, HIPK2, ZC3H12A, TFRC, ASCC3, CAPZA1, PSMA3, RIN2, BRAT1, VCPIP1, ANPEP, CENPM, IFI27L2, LGALS9, TENT5C, FCMR, RNF145, MAMDC4, GRAMD1C, NXT1, ZBTB40, STIM2, NOX3, PDPN, COG1,
STMN1, MARCO, CD33, CNN3, SAMD4A, PRRC2A, SNX29, MACROH2A1, TXNDC12, KIF11, FNTB, KAT6A, MEOX1, DNAJC9, KIF2C, CDCA3, SETSIP, RB1, GOLPH3L, FAM20C, SMC1A, CDT1, FOXP1, GRM2, CAPN3,
SUSD1, SLC38A7, RAPGEF1, MAN2A1, RBMS2, CHD3, SLC25A19, GZMH, RRAGD, CKAP2L, DUSP3, IL12A, DCTPP1, SLC35F6, RAB5B, DAZAP2, ATP6V1D, CCNY, RIOK1, GAA, FDXR, ADCY4, SRP14, IRF7, H4C11,
FAM156B, FZD3, USP13, SACK1D, BRWD1, MFSD6, RBP7, DLGAP5, OLIG1, GPR35, CLMN, GRAMD2B, RPS23, DGCR6, F5, TOP2A, B3GNT8, MYO7A, NSUN5, CCDC102A, ANKHD1-EIF4EBP3, NEU1, UROS, TCN2, PSG6,
UBE2J1, NAP1L3, RPS6KB1, DHX58, USP9X, GTPBP2, PNPLA7, DHDH, GMCL2, TBXAS1, STAT1, STN1, ITPR1, COL6A3, ASGR2, MSL3, RILP, SHKBP1, TNS1, PDE3B, SLC5A3, PDGFRL, FGFR2, HS3ST2, PTRH1,
SPRY2, RHOF, EXOSC6, MARCHF1, HSP90AB1, NTAN1, MTHFD2L, EEF1AKMT3, PRG4, AHRR, PYGL, NIBAN2, SIPA1, EML3, MIR22HG, TBC1D9B, FCRL3, PDIA6, CDH23, AMY2A, WDR77, FRS3, FPR3, SLC1A5, ZNF205,
NOB1, TCEAL9, RAD51C, MERTK, PAK1, RCC1, ITK, SIGLEC24P, FOXO1, BMI1, TP53I13, SLX1A, E2F2, TSPAN32, LAIR1, NAT8, IFT122, AMT, CFP, SF3A1, KLF9, TNPO1, KIF2A, POLE3, NME2,
POGLUT1, STAG2, BUB1B, CRAT, GUSB, SMC2, SHB, NME1-NME2, DOK3, PLEKHB2, POLR3A, TREM2, DCXR, CHEK1, GRN, PAICS, MRPL11, MMADHC, NUBP1, SMOX, EEPD1, DOCK10, TYMP, BUB1, APOL1,
CEP350, ABHD8, NAE1, CCL28, NUDT16L2P, TRIM47, NOC2L, TMX2, NIP7, RAB4B, FHL2, CBR1, CCR1, POP5, CLEC7A, MRPS6, STIL, FBXW7, NCF4, RRS1, NADK, PTPRO, DNAJB1, H4C14, MYBL2,
SMAGP, LMBRD1, HSP90AB3P, AXL, NELFA, ARPC4, SRSF3, MPP1, ALYREF, NOL7, TXNRD2, RPAP2, SLC8B1, SLC39A11, VCAM1, EPDR1, PLPP1, A2M, RBM15, SLC29A3, ARHGAP26, PHF2, CREG1, FXN, RPP21,
ABR, ASXL2, RPUSD4, C2, ATP2C1, NFATC3, LYST, TMEM37, MROH7, ALDH3B1, BAG6, SPNS1, PSME1, DYNLT2B, CEACAM6, RIMS4, SLC25A34, SULT1A1, SLC47A2, MAPK13, TMEM268, TTC21A, CSF3R, PUS7, RBM22,
BTG1, TTC27, TEDC2, OAS1, DYNLRB1, GIPC1, TIMM17A, RGL2, LRRC3, SNX29P2, PRC1, ORC1, CDCA5, NT5DC1, STK39, CD68, CAT, EML4, TRIM69, LEF1, NINJ1, PON2, ANXA5, SLC47A1, RNF123,
SLC36A1, CDK13, MFHAS1, ABLIM1, TNFRSF17, GLB1, FZD2, VKORC1, STK25, PSIP1, FAM13A, TRIM14, MYO18A, PLD6, CEACAM1, POLQ, CPNE1, KIF15, LEP, DDIT4, ADNP2, TRIM38, JMJD7-PLA2G4B, SLC15A3, PLCB2,
DCK, PATJ, DDX21, DDX19A, GAB2, MGLL, MED12, GNAS, GATAD2B, CNOT1, TTPAL, ABHD12, MIF4GD, ZNF438, ASRGL1, HAVCR2, PLAU, ICAM2, SKA3, PCBD1, LGALS3, MATR3, MKLN1, RRM1, TTYH2,
ARL6IP1, PURA, NSUN5P2, TENT4B, TPRA1, HAGH, SPIRE1, ANKFY1, SMUG1, CYBA, EIF4A2, ST6GALNAC6, ARHGAP30, NUP205, PPM1M, BCOR, EHD4, KLF12, RCN3, DEK, ZNF467, GAB3, EDEM2, CCNDBP1, RUSF1,
CALML4, C5AR1, H4C8, SLC52A1, WNT10B, COMMD3-BMI1, FEZ1, PSMB9, HJURP, FAM13B, GSDME, ATP6V0C, DENR, TGIF2, MCM6, TNFRSF21, SPDL1, NUP160, PPP1R16B, MARCHF6, SLC38A1, RECK, KIF20A, WDFY2, SAPCD2,
NOP58, RAB10, MAP4, SLFN13, MITF, GALC, RPLP1, GNG11, ACP2, CHST13, HDDC2, MVB12A, LIF, ACAT2, SIGLECL1, SPATA20, PCBP2, GLO1, ACSM3, UQCRH, GAS6, DEF8, WDR91, SLC2A9, CELF6,
TUSC2, TAP2, CD300LF, SUPT6H, TMEM143, CDK14, MRTO4, MT1X, IL10RB, WDR12, SMPDL3A, CSTF3, ITGA5, UNC13B, RAD23B, PTBP3, BIRC6, SULT1A2, BSCL2, UGGT2, PDCD10, CEP20, PTTG1IP, NREP, CDCA8,
TPX2, CCR7, E4F1, SDS, SUOX, ST6GALNAC4, CD55, PECAM1, ARRB1, THNSL1, ETF1, AURKB, CLEC11A, MNDA, TP53, ANO10, TRIP13, PYHIN1, LTA, BCLAF1, CTNS, LRCH4, HSP90AA4P, DOCK9, PPFIBP2,
SEL1L3, CLEC3B, CPNE8, PRMT1, MRPL12, YARS1, TLR4, ARID5B, NETO2, ACP5, ASF1B, RASSF7, TENT5A, CDCA2, GINS2, MYO1B, ST6GALNAC2, SNRK, SENP6, RPN2, TRAIP, LILRA1, DACT1, ADK, CKAP5,
PRRC2C, FBXO7, CD9, MTRFR, PIM2, FAAH, LTC4S, IPCEF1, TNFRSF10B, CCT8, TRIM37, LARGE1, PAIP2, GYPB, LILRA6, CRACDL, AGRP, LPIN1, C1QTNF6, TRRAP, H4C16, HPS3, UBR5, SLC67A1, AOC1,
IDH1, PEX11G, BEST1, FEN1, CAVIN3, FBXO21, LRSAM1, ALDH16A1, PUM3, CSTB, RAB24, CDC25A, ELP2, NUDT16, SS18L2, GZMA, MBD6, ATP6V0B, MAP3K3, FZD9, SKA1, HPDL, SELENOO, PTCD1, OXR1,
AMY1C, NFKBIZ, IL2RA, RTN4R, MYB, HNRNPU, TMC6, TNFRSF10D, LTK, CARD19, MOAP1, CLIC6, LINS1, LSM5, POLE2, RPL34, ANLN, DAB2, POGLUT3, DENND6B, METTL27, SGSH, HS1BP3, TBC1D2, COBLL1,
AVPI1, CHURC1-FNTB, SUZ12, TMEM175, SLC27A2, SIRPG, NPEPL1, WDR36, TMEM234, ARHGEF2, RCL1, AAMDC, DPEP2, AHCTF1, SLC37A4, WDR81, AP2M1, KDM2A, CDKN3, H4C4, ABHD16A, EVA1B, ALKBH3, PIWIL2, HAMP,
SET, IARS1, SLC48A1, RUVBL1, CIMAP1B, FLCN, TARS1, SDHA, TYROBP, RASAL1, HYAL3, CCNI, IL12RB2, SHFL, KIF14, CCND2, CRYBB1, HSPH1, CLINT1, DSCC1, CYFIP1, TMEM115, ARIH2, TAOK1, ANKRD33,
OGFRL1, ZZZ3, ARID1A, SYT15, TPCN2, VPS28, P2RY6, ABCE1, VCP, CCNH, OXCT1, UBAP2L, MYO5A, LILRB2, RECQL4, NPTX1, LYSMD2, CSDE1, BIRC3, SLC43A2, NRROS, ZBTB20, RSBN1, EFHB, PARPBP,
MAD2L1, MCM10, H4C15, PACSIN1, PSAT1, ZG16B, ZNF503, TNFSF13, STIP1, DAGLA, SDAD1, P3H1, FOXM1, ANO6, CD70, LILRB1, KMT5C, PRKCH, ARID3A, CLEC1A, MAFB, CYGB, NUDT14, DGAT1, MBP,
ITGB3BP, DDIAS, NAGK, RRAS, ARFGAP2, EMILIN2, TROAP, PBK, HAGHL, H4C3, ATP23, FADS3, ANXA2, METTL5, UNG, CTSL, TST, MAN1B1, OTUD4, FES, ORAI2, PMPCB, TMEM106C, FAM3A, CEACAM5,
TSPAN4, CXCR5, TRIM65, CCNB2, GIMAP4, RNF7, SFXN2, CYLD, ELAVL1, SSH3, PI4K2A, SFXN3, MAP4K5, PSMA2, CD28, LYL1, CD300A, PEX10, HGH1, RIPK3, ID3, LYPLA1, SELENOH, TCIRG1, ALG3,
ACADVL, TYMS, HDAC11, CFAP47, LILRA5, MYL12A, DHRS9, BRIX1, CSF1R, CDC45, CEP135, LCOR, PITPNC1, HECTD3, APBB3, TPCN1, WEE1, USF1, TIPRL, PTMS, ZWINT, SLC23A2, EBNA1BP2, ZNF385A, NRP1,
EPC1, ARHGEF3, SIL1, MFF, NOP16, FGR, CYRIA, DUSP8, PRAM1, METRNL, EMP1, CD86, SLC7A7, RMND5A, SSC4D, PDGFRB, IGFLR1, ZNF644, ATP13A1, TWNK, TMEM163, NR1H3, CLDN23, SNX33, GPX1,
CENPF, FAM216A, GCHFR, CPNE3, ARHGAP4, PRDM1, RELB, RBP1, NCAM1, CLDN15, SLC25A36, PMFBP1, POGK, DDAH2, RDH10, ITCH, CCDC106, CCNL2, ADAM15, ANKHD1, SULT1A4, BBX, TIFA, HNRNPR, NAA15,
AGAP3, DLST, HNMT, NCS1, GMPPA, WASHC2C, PCED1A, TCF4, CPQ, CCAR2, GALK1, OSGIN1, CYREN, LTB4R, TMEM144, EPAS1, TRIM44, SNX24, RENBP, TRAM1, AIP, CGGBP1, SLC38A6, DIAPH1, DAAM1,
JAM3, FCRL5, CAMK2G, NDFIP2, TBPL1, NME2P1, GRPEL2, PSMD11, E2F5, WASHC2A, EPB41L3, PPDPF, CREBBP, PPARG, RPL22, ZNF106, PDPR, EFEMP2, BCL2L2, LONRF1, MSH6, MRPL49, PPP2R2A, MICAL1, ZBTB46,
TAF8, POMT1, METTL4, BCKDK, RECQL, TNFRSF9, LANCL1, FIG4, AKR1A1, RPS7, SREBF1, TNPO3, PLBD2, GDE1, ACTN1, FAAP100, DARS1, TRABD, SLC11A2, CHD7, MCOLN1, ADPRM, MMP19, CHST7, SAT1,
PYGB, NLRC4, TBC1D22A, HGS, RSPH3, PRKCD, SLC38A10, LRMDA, LGALS1, DENND1C, KIF4A, KIFC2, MYH10, ATP6AP1, MAPK1, E2F1, BASP1, EIF2AK1, TMEM138, RNF216, CTNNAL1, FCGRT, EEF2, NOAZFP, NDC1,
CDC50B, MCM4, TMEM255B, ADCK5, RNASE1, NRBP2, PKMYT1, C3, NCAPG, FIP1L1, SLC11A1, EID1, PDE4D, FBLN7, LY86, DUSP23, CKS1B, COLEC12, UBE2T, TNFRSF1B, SLC7A5, ARHGAP33, TMEM51, PSG9, MS4A4E,
KHDRBS1, HOXB4, AMY1A, ZHX2, ZBTB10, ASB7, SLC68A1, ALOX15B, PRDX2, ATG7, ZCCHC7, SLC26A6, BIN2, GPX7, NABP2, PMP22, GPNMB, ANXA2P2, SLX1B, WIPF2, HRH1, GIMAP5, APOBR, FMNL2, LAPTM4B,
EIF4EBP2, HLA-DMA, PLD3, SNTA1, RAB29, CDK12, CINP, SREBF2, HMMR, CPSF1, RBMX, ZXDA, MTHFD1L, P4HA2, MELK, MAP3K9, ABCD1, ATP6V0A1, OSBPL1A, GNE, LAMB2, DPM3, SH3TC1, SCO2, ORAI3,
PSG1, CTPS1, JCHAIN, DTNBP1, PHF20, LTBR, NUP210, GGA1, KLHL34, EIF5A2, CLASP1, CD36, SPC25, ASCL2, ATP6V1F, CD300C, LIMA1, MAP3K7, MEF2D, CCT4, VEGFB, RXRA, GMPR, SLFN11, SYNCRIP,
SMARCC1, YWHAQ, ANK3, SERBP1, AKAP13, TRIM3, STX3, CACNA2D3, TNFRSF10C, VMP1, SNRPN, ABT1, HMGCL, ARHGAP15, AMY2B, G6PC3, CCDC120, DTYMK, DMXL2, TMEM88, FBXO5, SEMA6B, PPA1, NUFIP2, NISCH,
ANKRD44, PSG4, GNPNAT1, CD163, NET1, USP6, GZMB, NAGLU, KANSL1, SZRD1, ITSN1, ZMYND10, HBB, HMOX1, TPM2, CDC123, PRIM1, ATAD2, SRSF6, LRPAP1, KMT2A, EDAR, TMEM205, RPA3, PKD2L1,
ATP5F1B, LRRC28, UBE2D3, ZNF22, INTS6, RAB3IL1, SLC9A8, DDX10, KAT6B, TMEM200A, TAPBP, PAX8, BLOC1S5, PYCR2, ID2, MRPL3, IL38, CD79A, TTK, ANXA2R, SPATC1L, KIF4B, LILRA4, PIGQ, BRD4,
HK3, PTRHD1, HEXD, NMNAT3, TNFRSF1A, CDK5RAP3, PLAUR, PRKCQ, TK1, NLRP3, LRRC45, CD247, LEMD3, DRC10, MAGEE2, UBXN2A, CCS, DUSP4, BAZ1A, MANBA, LILRA2, GORAB, CUEDC1, SLC12A9, POC1A,
C1QBP, TRIOBP, VEZF1, TCAF2, P2RX4, GOT2, SLC37A2, ZC3H12B, PPAT, PTK2, CEP70, STAB1, ADHFE1, TRIP6, BZW2, PILRB, LGALS9B, RAB32, GNG8, ZFHX3, ASGR1, MOCS3, UCHL5, PNKD, DYRK1A,
SLCO4A1, ARHGAP12, HSPA14, MED25, ASAH1, RBM43, CEACAM7, TRIM33, OPRD1, PSG3, CYTH4, MRPL57, CD84, APOL3, ABCC3, JUP, TCL1A, GAL3ST4, ENPP4, SEMA4A, DDX47, CERK, DRC4, PPHLN1, POU2AF1,
SPATA13, PI4K2B, TRNT1, TLR5, ABCC5, PPP1R15A, COX10, DUSP14, PLEKHO2, CSNK1G3, GPR137B, GBP2, MED8, HSPA9, PLK4, TGFBR3, SMARCD3, ARHGAP27, H4C12, AMY1B, EPHB2, RASSF2, ABI3, GYPA, HSD17B14,
LRIG1, POR, PARP10, GPR171, MTF1, NCAPD3, RPL37AP8, RIOX1, MRPS10, FXYD6, RNF144A, TEX264, GORASP1, LAIR2, RNF130, DDT, HOMER3, MAP3K6, VBP1, TIMP2, SDSL, CASD1, SRSF2, ITGB5, FLAD1,
APLP2, CMSS1, CHMP7, ZGPAT, SLC33A2, STARD5, INPP4B, DNAJC14, MORC4, ALOX5, CARD9, EIF3J, IFFO1, PLEKHO1, DNAJB12, B4GALT7, DTX1, CRTAP, TMEM86A, HES5, PHF19, SGPP1, DPP7, UHRF1, CENPE,
RRM2, PDF, H4C2, CAPG, ADORA2B, ZDHHC7, SCPEP1, RAB3GAP1, LACC1, AGO2, ARMCX3, FRMD3, ELF4, TFAM, GYPE, CTSD, RSRP1, HLA-DMB, SMG1, ATP6V0D1, USP32, ZNF185, FAM156A, TAF5L, TOMM22,
ARHGAP32, PTTG1, ZNF398, LILRB5, FCRL2, VAV2, CFD, IFIT1, DEDD2, FAM193B, DOK2, ACCS, MCM2, RRAGA, BMP2K, HASPIN, OPLAH, RFC5, MLPH, COMT, NAPRT, VPS16, CLCN7, APH1B, RNF13,
PHACTR1, MYL12B, MOB3A, RNF166, MDM4, CD3E, GTF2F1, SLAMF1, SETBP1, SNHG11, SYT15B, SGPL1, COQ10B, ZEB2, RRBP1, H4C5, PKIB, SDE2, TMEM97, CDK6, LGALS2, MS4A14, LST1, NUP155, CCNE1,
PCLAF, SHARPIN, PHF21A, BCAP31, HESX1, TIMP1, TM6SF1, SEC62, TCF7, CD99, MS4A4A, SNURF, SPSB3, PDCD2L, TPD52L2, PEPD, MAT2B, PRICKLE1, LDLR, PRDM8, SNCA, UBAP2, DYNC2I2, RNASEH1, QKI,
FASTKD5, ADGRF3, TARBP2, SDR16C5, DHX33, MS4A6E, HELZ, CORO1B, RAD54L, ZCCHC14, SCARB1, CFAP46, YIF1B, KIF23, RAD51, SERPINE2, GPN1, RFC3, KLF2, UBE2G1, H4C1, ANG, EBF1, NSMCE1, RNF135,
GEMIN2, ANXA6, TAF15, STARD8, CTSA, APOL2, CYSTM1, RAB20, COPG1, KRT10, MARCHF3, EXO1, SPTAN1, TFPT, STAMBPL1, CD82, TMBIM1, ZC3HAV1, POLD2, ZNHIT3, LTV1, ST3GAL6, MYCN, NOXA1, TNFAIP2,
IL17RB, STRADA, SCAF4, ZBTB32, RPL27A, RUNX3, FBXO2, EEF1E1, IGF2BP2, IFT38, ETS1, HSP90AA1, SLC6A6, PIGP, DDX41, PLA2G15, HSD17B4, TRAPPC2, KCNMB1, PRF1, CD63, PYCARD, OSBPL7, NPL, ASCC1,
PIDD1, H2AZ1, SLC52A2, SPAG5, CAV3, LTB, APOL4, NPC1, CENPA

Set: HDACi-9b Treated PBMCs From Friedreich Ataxia Patients Vs Controls GSE30933
Study: GSE30933
